Organism: Homo sapiens
Source: Harmonizome dataset CM4AI KOLF21J CRISPRi Gene Perturbation Atlas
Set type: gene perturbation
Association: gene-gene perturbation associations by differential expression of gene A following perturbation of gene B
Measurement: gene expression by RNA-seq

Increased expression (195):
ERAP2, C2CD4D, KCND3, HTR1E, TNFRSF13B, TAS1R1, CXCR6, TNR, CSTA, CALML6, CARD9, CTRC, CD19, THRSP, SPDYE11, FGR, TSPAN19, DRC5, CFAP299, ANKRD55, ALPP, IL5RA, TM4SF20, PCDHB1, PAX6,
SLC16A11, TRIM33, ADGRE1, TBC1D3I, SIGLECL1, TEX54, SLC26A1, FAM167A, DLK1, SOX1, LYVE1, SLC16A6, XTBD1, ACY3, MYO1G, IL2RA, ZFYVE27, COPZ2, CPB2, CPB1, KCNE2, RGPD4, PCDH8, PTGER1, SPEGNB,
OTUD6A, SP7, CIITA, MUSK, CAMKV, COL19A1, MYOCOS, GATA3, THAP12, SQOR, UGT2B7, LY6K, MYL10, SLC1A6, KCNQ1, SPRY2, EFL1, CIMIP2B, CYP21A2, A4GNT, GPX5, ROPN1B, DEFB108B, LTA, MPDZ,
TAOK1, OR2A1, PCDHA8, SLC25A13, WNT11, SIM2, CFAP206, AJM1, TMEM276-ZFTRAF1, MYOC, TRARG1, CDSN, BARX2, SAA2, VCX3A, SAMD11, TMEM271, WAPL, SERINC4, CH25H, PPIAL4C, GALK1, GAL3ST2, SYNGR4, PMP2,
CHRFAM7A, GNG8, PRSS38, BARHL2, OR5B2, PAQR3, SLC38A8, FGF10, CT55, PIP, C16orf78, KRAS, WFDC9, TLR10, DRD5, KAZALD1, KLK7, SPATA9, GLOD5, CHIT1, TBC1D15, CLRN1, C8G, NUP98, FGF16,
OR56B1, WFDC10A, SLC36A2, ETHE1, GSDMA, STOM, SLC36A3, MYOZ2, ZNF648, GALNT5, C5orf46, CACNG3, ZC3H11B, CD226, WFDC11, ITGAX, KRTAP5-2, PADI1, TGM4, PSG2, QRFP, GRAP2, SERPINB8, CLPS, FCAR,
PLA2G5, EPHB3, IFNK, TMPRSS13, CDC25B, SLC17A6, PSMA8, MAPKBP1, TEKTIP1, RHBDD2, XRCC5, SLC16A3, SYCP3, MRPL53, CACNA2D3, CLIP4, PCDHB12, GMFG, PLEK2, TMEM185B, ABHD3, PSMA5, WASHC4, SERBP1, CCNA2,
FBXL4, PPP1CC, NLN, GLRA2, SQLE, SERINC1, LZTS2, CSTF3, TRMT10C, CDCA7, MED29, LAP3, DNAJC10, PCDH7, PAFAH1B2, RNPEP, DDR1, LRP2BP, SLC35A5, UCK2

Decreased expression (106):
- MFSD2B (MFSD2 lysolipid transporter B, sphingolipid)
- KATNIP (katanin interacting protein)
- GPR108 (G protein-coupled receptor 108)
- PPP2R5E (protein phosphatase 2 regulatory subunit B'epsilon)
- NSMCE1 (NSE1 component of SMC5/6 complex)
- CHADL (chondroadherin like)
- P2RX7 (purinergic receptor P2X 7)
- RALYL (RALY RNA binding protein like)
- VMAC (vimentin type intermediate filament associated coiled-coil protein)
- PPFIA2 (PPFI scaffold protein A2)
- NOXRED1 (NADP dependent oxidoreductase domain containing 1)
- MMRN2 (multimerin 2)
- MARCHF9 (membrane associated ring-CH-type finger 9)
- HEMK1 (HemK methyltransferase 1, mitochondrial release factors N(5)-glutamine)
- LYPD1 (LY6/PLAUR domain containing 1)
- MAGIX (MAGI family member, X-linked)
- PTPN21 (protein tyrosine phosphatase non-receptor type 21)
- NDN (necdin, MAGE family member)
- BRD3OS (BRD3 opposite strand)
- PODNL1 (podocan like 1)
- APOBEC3H (apolipoprotein B mRNA editing enzyme catalytic subunit 3H)
- SMIM7 (small integral membrane protein 7)
- MCHR1 (melanin concentrating hormone receptor 1)
- ATOH1 (atonal bHLH transcription factor 1)
- EIF2S3B (eukaryotic translation initiation factor 2 subunit gamma B)
- PRDM12 (PR/SET domain 12)
- HLA-DPA1 (major histocompatibility complex, class II, DP alpha 1)
- BMP8B (bone morphogenetic protein 8b)
- SOX18 (SRY-box transcription factor 18)
- FAM43B (family with sequence similarity 43 member B)
- CCDC17 (coiled-coil domain containing 17)
- FAM3D (FAM3 metabolism regulating signaling molecule D)
- OSTN (osteocrin)
- GJA5 (gap junction protein alpha 5)
- MUC1 (mucin 1, cell surface associated)
- ASB9 (ankyrin repeat and SOCS box containing 9)
- IFNGR1 (interferon gamma receptor 1)
- FAM131C (family with sequence similarity 131 member C)
- MNX1 (motor neuron and pancreas homeobox 1)
- SNX33 (sorting nexin 33)
- PCYT1A (phosphate cytidylyltransferase 1A, choline)
- ABHD1 (abhydrolase domain containing 1)
- PENK (proenkephalin)
- ECM1 (extracellular matrix protein 1)
- CPZ (carboxypeptidase Z)
- ANKAR (ankyrin and armadillo repeat containing)
- EGR2 (early growth response 2)
- CAMK2B (calcium/calmodulin dependent protein kinase II beta)
- SEC14L3 (SEC14 like lipid binding 3)
- LYPD5 (LY6/PLAUR domain containing 5)
- NFAT5 (nuclear factor of activated T cells 5)
- AOC1 (amine oxidase copper containing 1)
- GFY (golgi associated olfactory signaling regulator)
- MZB1 (marginal zone B and B1 cell specific protein)
- ZDHHC22 (zDHHC palmitoyltransferase 22)
- PSMD13 (proteasome 26S subunit, non-ATPase 13)
- VPS54 (VPS54 subunit of GARP complex)
- TSSK6 (testis specific serine kinase 6)
- OAS3 (2'-5'-oligoadenylate synthetase 3)
- ANKRD50 (ankyrin repeat domain 50)
- CATSPERB (catsper channel auxiliary subunit beta)
- FIRRM (FIGNL1 interacting regulator of recombination and mitosis)
- MED26 (mediator complex subunit 26)
- ZNF185 (zinc finger protein 185 with LIM domain)
- PIMREG (PICALM interacting mitotic regulator)
- TADA2A (transcriptional adaptor 2A)
- SPRY4 (sprouty RTK signaling antagonist 4)
- ZBTB38 (zinc finger and BTB domain containing 38)
- H1-1 (H1.1 linker histone, cluster member)
- ZNF385B (zinc finger protein 385B)
- FSTL3 (follistatin like 3)
- TOGARAM2 (TOG array regulator of axonemal microtubules 2)
- NPHP3 (nephrocystin 3)
- MSANTD2 (Myb/SANT DNA binding domain containing 2)
- SLC35B2 (solute carrier family 35 member B2)
- ZFP28 (ZFP28 zinc finger protein)
- H1-2 (H1.2 linker histone, cluster member)
- IFT70B (intraflagellar transport 70B)
- NKX3-1 (NK3 homeobox 1)
- MEOX2 (mesenchyme homeobox 2)
- ICAM4 (intercellular adhesion molecule 4 (Landsteiner-Wiener blood group))
- TEKT3 (tektin 3)
- ZBED1 (zinc finger BED-type containing 1)
- SSH1 (slingshot protein phosphatase 1)
- AMBRA1 (autophagy and beclin 1 regulator 1)
- ENTREP2 (endosomal transmembrane epsin interactor 2)
- CLPX (caseinolytic mitochondrial matrix peptidase chaperone subunit X)
- LCK (LCK proto-oncogene, Src family tyrosine kinase)
- TMEM94 (transmembrane protein 94)
- HDAC8 (histone deacetylase 8)
- EFS (embryonal Fyn-associated substrate)
- DEDD2 (death effector domain containing 2)
- MED25 (mediator complex subunit 25)
- SMIM18 (small integral membrane protein 18)
- KCNK13 (potassium two pore domain channel subfamily K member 13)
- KIRREL2 (kirre like nephrin family adhesion molecule 2)
- USP49 (ubiquitin specific peptidase 49)
- HOMEZ (homeobox and leucine zipper encoding)
- RAB32 (RAB32, member RAS oncogene family)
- TBC1D1 (TBC1 domain family member 1)
- SNX14 (sorting nexin 14)
- WEE1 (WEE1 G2 checkpoint kinase)
- BEX1 (brain expressed X-linked 1)
- EWSR1 (EWS RNA binding protein 1)
- PSMG1 (proteasome assembly chaperone 1)
- PCDHGA1 (protocadherin gamma subfamily A, 1)

Gene set: SSH3
slingshot protein phosphatase 3. The ADF (actin-depolymerizing factor)/cofilin family (see MIM 601442) is composed of stimulus-responsive mediators of actin dynamics. ADF/cofilin proteins are inactivated by kinases such as LIM domain kinase-1 (LIMK1; MIM 601329). The SSH family appears to play a role in actin dynamics by reactivating ADF/cofilin proteins in vivo (Niwa et al., 2002 [PubMed 11832213]).[supplied by OMIM, Mar 2008] (NCBI Entrez Gene Database, 54961)
